Gene list: BRD-K49328571_dasatinib_MDAMB231_3_h_3.33_um
Species: Homo sapiens
Database: Harmonizome dataset LINCS L1000 CMAP Signatures of Differentially Expressed Genes for Small Molecules
Set type: small molecule perturbation
Association: gene-small molecule associations by differential expression of gene following small molecule perturbation
Measurement: gene expression by L1000 assay

Increased expression (71):
1060P11.3, ABL1, ACP5, AKR1C3, ARID5B, ARL4C, ASS1, BASP1, BCAT1, C14orf132, CBS, CD44, CDKN1A, CEMIP2, CLNS1A, CNOT4, COBL, CREM, CSGALNACT1, CYFIP2, CYP4B1, DDIT4, DEFB1, DUSP4, E2F2,
EFNA1, EPB41L3, FAM168A, FGL2, GDF15, HERPUD1, IGHM, KCTD12, LRIG1, LRP4, LYN, MECOM, NFIL3, NFKBIA, NR3C1, NR4A2, NREP, OBSL1, PBX1, PBX3, PIK3C2B, PLEKHB1, PSAT1, RALGDS, RARRES1,
REEP1, RGS2, SCGB1A1, SCNN1A, SEL1L3, SFTPA2, SFTPC, SFTPD, SLC6A14, SLPI, SPRED2, ST6GAL1, TBL1X, TMT1A, TNS1, TSC22D3, TSKU, TXNIP, USP6NL, XIST, ZNF331

Decreased expression (81):
- PDGFD (platelet derived growth factor D)
- ADIRF (adipogenesis regulatory factor)
- PLA2G2A (phospholipase A2 group IIA)
- HOXB2 (homeobox B2)
- SCRG1 (stimulator of chondrogenesis 1)
- HOXA10 (homeobox A10)
- IL1RN (interleukin 1 receptor antagonist)
- H1-2 (H1.2 linker histone, cluster member)
- SOX9 (SRY-box transcription factor 9)
- DKK3 (dickkopf Wnt signaling pathway inhibitor 3)
- PLAU (plasminogen activator, urokinase)
- TIMP3 (TIMP metallopeptidase inhibitor 3)
- JAG1 (jagged canonical Notch ligand 1)
- KDM5D (lysine demethylase 5D)
- CD36 (CD36 molecule (CD36 blood group))
- ENPP2 (ectonucleotide pyrophosphatase/phosphodiesterase 2)
- GADD45B (growth arrest and DNA damage inducible beta)
- SNAP25 (synaptosome associated protein 25)
- CADM1 (cell adhesion molecule 1)
- ADM (adrenomedullin)
- IARS2 (isoleucyl-tRNA synthetase 2, mitochondrial)
- FHL1 (four and a half LIM domains 1)
- PHLDA2 (pleckstrin homology like domain family A member 2)
- IDS (iduronate 2-sulfatase)
- PHLDA1 (pleckstrin homology like domain family A member 1)
- MIR22HG (MIR22 host gene)
- SPP1 (secreted phosphoprotein 1)
- CLEC2B (C-type lectin domain family 2 member B)
- IL6ST (interleukin 6 cytokine family signal transducer)
- NRN1 (neuritin 1)
- FST (follistatin)
- CYP26B1 (cytochrome P450 family 26 subfamily B member 1)
- SUPV3L1 (Suv3 like RNA helicase)
- ABCC3 (ATP binding cassette subfamily C member 3)
- CXCL10 (C-X-C motif chemokine ligand 10)
- CD24 (CD24 molecule)
- H2BC8 (H2B clustered histone 8)
- DKK1 (dickkopf Wnt signaling pathway inhibitor 1)
- MYC (MYC proto-oncogene, bHLH transcription factor)
- IGFBP7 (insulin like growth factor binding protein 7)
- HOPX (HOP homeobox)
- JUN (Jun proto-oncogene, AP-1 transcription factor subunit)
- EIF1AY (eukaryotic translation initiation factor 1A Y-linked)
- CRIM1 (cysteine rich transmembrane BMP regulator 1)
- DUSP14 (dual specificity phosphatase 14)
- EREG (epiregulin)
- CXCR4 (C-X-C motif chemokine receptor 4)
- LTF (lactotransferrin)
- CCL19 (C-C motif chemokine ligand 19)
- RELN (reelin)
- THBS1 (thrombospondin 1)
- SLC16A3 (solute carrier family 16 member 3)
- EMP1 (epithelial membrane protein 1)
- RPS4Y1 (ribosomal protein S4 Y-linked 1)
- ITGA6 (integrin subunit alpha 6)
- CXCL3 (C-X-C motif chemokine ligand 3)
- STEAP1 (STEAP family member 1)
- CCN1 (cellular communication network factor 1)
- GUCY1A1 (guanylate cyclase 1 soluble subunit alpha 1)
- MCUR1 (mitochondrial calcium uniporter regulator 1)
- COL10A1 (collagen type X alpha 1 chain)
- HSPA6 (heat shock protein family A (Hsp70) member 6)
- ARG1 (arginase 1)
- MYBL1 (MYB proto-oncogene like 1)
- CHIC2 (cysteine rich hydrophobic domain 2)
- BMP4 (bone morphogenetic protein 4)
- HOXC6 (homeobox C6)
- HES1 (hes family bHLH transcription factor 1)
- HOXA5 (homeobox A5)
- DDX3Y (DEAD-box helicase 3 Y-linked)
- G0S2 (G0/G1 switch 2)
- WASHC4 (WASH complex subunit 4)
- SERPINB2 (serpin family B member 2)
- TLR4 (toll like receptor 4)
- SNAI2 (snail family transcriptional repressor 2)
- FOSL1 (FOS like 1, AP-1 transcription factor subunit)
- ADRB2 (adrenoceptor beta 2)
- VCAM1 (vascular cell adhesion molecule 1)
- CXCL14 (C-X-C motif chemokine ligand 14)
- CCND1 (cyclin D1)
- TACSTD2 (tumor associated calcium signal transducer 2)
